Organism: Homo sapiens
Source: CM4AI KOLF21J CRISPRi Gene Perturbation Atlas, Harmonizome

Up-regulated genes (231):
CSF1R, MS4A5, CALHM1, SRPK3, EMX2, UROC1, ACADL, MROH9, LENEP, SETD3, BABAM1, RPA2, IGFBP1, TRAPPC6B, TOR1AIP2, SPEF1, ATP2B3, ABCB5, APPL1, OR2A5, RORC, TMPRSS15, ACVRL1, BTNL8, WNT11,
NLRP3, GOLGA7B, GPR21, ROBO2, TSPAN1, EFCAB3, FOXI2, PMP2, LRRTM2, CTXND2, TAS2R13, ERICH6B, SP140, MAPK11, HBA2, OR1B1, RSPO3, SUN3, MIA, ADAD2, MS4A6E, OCM, SPIB, MZT2A, ZNF503,
UGT2B4, PLVAP, ADAMTS15, CARS1, ZNF597, PRSS37, PNOC, C8orf74, CFHR3, GOLGA6A, TRIM31, NDP, GABRR1, KLHDC1, SDR9C7, AGMO, BTBD19, SLC32A1, B4GALNT2, SLCO1C1, TUBB3, IGFL3, ARSF, KCNJ14, ZMYND10,
SLC6A2, COL15A1, HRH4, ADAM20, HMGB4, PPP1R3G, ANKRD2, OLIG2, C13orf46, KCNK16, NXF3, RELA, SLC12A9, CACNG1, SLC7A11, TSLP, SFTPB, SLC28A2, PRB1, GABRA6, CLRN1, FNDC1, GLYAT, SHARPIN, CLEC4D,
PMCH, GPBAR1, MPIG6B, MAGEB10, GNG13, SIGLEC7, NUTM2F, POF1B, AGBL3, PRAP1, ELOVL3, CEP120, PIGS, TSPAN19, PLA2G4C, SPATA31H1, NR4A2, ST6GALNAC1, MEIG1, OPRM1, GP2, ZC2HC1B, FNDC9, SIM2, SHISA7,
APBB1IP, SERPINE1, C11orf91, CEP295NL, SFT2D2, TNNI1, ARL5C, PARP10, NXPH3, CCN3, CDH24, MUC22, STAP1, PRRX1, CROCC2, KLHL35, IL31RA, VWA1, TMEM245, RSAD2, SKOR1, CCL5, MAGEB3, C11orf16, MYO16,
PCDHAC1, MUC5B, FBXO48, NPIPA8, TRIM17, ITGBL1, OTOR, IZUMO3, NTRK3, QNG1, RTL9, XYLT1, DIRAS3, CIMIP4, DAP3, DNAH12, EHD3, SACK1A, DMRT1, WNT3A, TGM3, KRTAP10-2, ACAN, FOS, MYBPH,
LOC124900192, MCF2, ZNF703, CYP2C8, BFSP2, H2AC1, TAF7L, PANX1, BMX, RABGAP1, ZNF394, RYBP, MYBPC3, C16orf90, MKS1, FAM9B, ERVV-1, TRPC7, REG1A, BTBD9, PPID, FOXD2, ADAMTSL1, FGD6, HSPA1B,
MYOM2, TMEM40, NIPAL4, FGF3, FAM90A11, GPAT2, VPS13A, ACTR6, PPEF2, AMER2, TEX38, DGAT2L6, BHMT2, ARHGAP12, ZC3H12D, WFDC10A, TMEM156, MAN1B1, OR10G3, RSPH4A, F11, PCDHGB1, PSG9, C2CD4B, C3orf85,
REV3L, GRAP2, TUBB1, ARSI, IL9R, MED15

Silenced gene: NATD1
